Gene set: Ipatasertib_SW 1271
Species: Homo sapiens
Database: Harmonizome dataset Tahoe Therapeutics Tahoe 100M Perturbation Atlas
Description: Ipatasertib perturbation in SW 1271 cell line (Tahoe Therapeutics)
Set type: drug perturbation
Association: gene-drug perturbation associations by differential expression of gene following drug perturbation
Measurement: gene expression by RNA-seq

Increased expression (100):
- ZSWIM6 (zinc finger SWIM-type containing 6)
- SMYD3 (SET and MYND domain containing 3)
- INTS6 (integrator complex subunit 6)
- ANKRD28 (ankyrin repeat domain 28)
- NFAT5 (nuclear factor of activated T cells 5)
- RPS12 (ribosomal protein S12)
- MBNL1 (muscleblind like splicing regulator 1)
- CRIM1 (cysteine rich transmembrane BMP regulator 1)
- ANKRD11 (ankyrin repeat domain 11)
- BICD1 (BICD cargo adaptor 1)
- DST (dystonin)
- TNPO1 (transportin 1)
- HIVEP2 (HIVEP zinc finger 2)
- ERBIN (erbb2 interacting protein)
- GOLGA4 (golgin A4)
- YAP1 (Yes1 associated transcriptional regulator)
- JARID2 (jumonji and AT-rich interaction domain containing 2)
- CDK13 (cyclin dependent kinase 13)
- BIRC6 (baculoviral IAP repeat containing 6)
- MBNL2 (muscleblind like splicing regulator 2)
- PCNX4 (pecanex 4)
- RORA (RAR related orphan receptor A)
- BPTF (bromodomain PHD finger transcription factor)
- RBM25 (RNA binding motif protein 25)
- ARL15 (ARF like GTPase 15)
- WAC (WW domain containing adaptor with coiled-coil)
- ITCH (itchy E3 ubiquitin protein ligase)
- MED13L (mediator complex subunit 13L)
- FNIP1 (folliculin interacting protein 1)
- TPT1 (tumor protein, translationally-controlled 1)
- ASAP2 (ArfGAP with SH3 domain, ankyrin repeat and PH domain 2)
- ASPH (aspartate beta-hydroxylase)
- RPLP1 (ribosomal protein lateral stalk subunit P1)
- EXT1 (exostosin glycosyltransferase 1)
- WNK1 (WNK lysine deficient protein kinase 1)
- ANKRD17 (ankyrin repeat domain 17)
- TTC17 (tetratricopeptide repeat domain 17)
- ABTB2 (ankyrin repeat and BTB domain containing 2)
- RALY (RALY heterogeneous nuclear ribonucleoprotein)
- IGF2BP2 (insulin like growth factor 2 mRNA binding protein 2)
- FBXL7 (F-box and leucine rich repeat protein 7)
- RTN3 (reticulon 3)
- BMPR2 (bone morphogenetic protein receptor type 2)
- TEAD1 (TEA domain transcription factor 1)
- NAP1L1 (nucleosome assembly protein 1 like 1)
- ATP1B3 (ATPase Na+/K+ transporting subunit beta 3)
- ANXA5 (annexin A5)
- ZFAND3 (zinc finger AN1-type containing 3)
- RDX (radixin)
- ASAP1 (ArfGAP with SH3 domain, ankyrin repeat and PH domain 1)
- TNRC6B (trinucleotide repeat containing adaptor 6B)
- AKAP9 (A-kinase anchoring protein 9)
- UMAD1 (UBAP1-MVB12-associated (UMA) domain containing 1)
- MPRIP (myosin phosphatase Rho interacting protein)
- SLC38A2 (solute carrier family 38 member 2)
- NUFIP2 (nuclear FMR1 interacting protein 2)
- NLK (nemo like kinase)
- PDE4D (phosphodiesterase 4D)
- IRF1 (interferon regulatory factor 1)
- LRBA (LPS responsive beige-like anchor protein)
- HIVEP1 (HIVEP zinc finger 1)
- PALM2AKAP2 (PALM2 and AKAP2 fusion)
- MDGA2 (MAM domain containing glycosylphosphatidylinositol anchor 2)
- OSBPL8 (oxysterol binding protein like 8)
- MCTP1 (multiple C2 and transmembrane domain containing 1)
- SATB2 (SATB homeobox 2)
- NCKAP1 (NCK associated protein 1)
- N4BP2L2 (NEDD4 binding protein 2 like 2)
- TRIM38 (tripartite motif containing 38)
- BCAR3 (BCAR3 adaptor protein, NSP family member)
- RAPGEF6 (Rap guanine nucleotide exchange factor 6)
- HM13 (histocompatibility minor 13)
- TBL1XR1 (TBL1X/Y related 1)
- JMJD1C (jumonji domain containing 1C)
- CERT1 (ceramide transporter 1)
- CTNNA1 (catenin alpha 1)
- RTN4 (reticulon 4)
- RABGEF1 (RAB guanine nucleotide exchange factor 1)
- BRD2 (bromodomain containing 2)
- TCF12 (transcription factor 12)
- RHOBTB3 (Rho related BTB domain containing 3)
- UBR2 (ubiquitin protein ligase E3 component n-recognin 2)
- MINDY2 (MINDY lysine 48 deubiquitinase 2)
- WDPCP (WD repeat containing planar cell polarity effector)
- HERC4 (HECT and RLD domain containing E3 ubiquitin protein ligase 4)
- EXOC6B (exocyst complex component 6B)
- RPS25 (ribosomal protein S25)
- PLEKHA5 (pleckstrin homology domain containing A5)
- TMEM245 (transmembrane protein 245)
- HPCAL1 (hippocalcin like 1)
- ITGA2 (integrin subunit alpha 2)
- UTRN (utrophin)
- BBX (BBX high mobility group box domain containing)
- ARHGEF28 (Rho guanine nucleotide exchange factor 28)
- SOS1 (SOS Ras/Rac guanine nucleotide exchange factor 1)
- ANXA2 (annexin A2)
- CALU (calumenin)
- NCOR1 (nuclear receptor corepressor 1)
- HSPA9 (heat shock protein family A (Hsp70) member 9)
- FBXL17 (F-box and leucine rich repeat protein 17)

Decreased expression (100):
TMSB10, VIM, IGFBP3, SDC4, DNER, CXCL8, LOC112694756, SERPINE2, FTH1, HILPDA, LDHA, IER3, CD44, PLOD2, MSN, TM4SF1, PRSS23, SOD2, HSPA5, POTEF, NT5E, BTG1, PHLDB2, MAP1B, SEMA4B,
ELL2, RAI14, BIRC3, KCNMA1, MARCKS, IGF2, NAV2, NFKBIZ, MACF1, SERPINE1, HSP90AB1, CENPF, NAMPT, EIF4G2, NUCKS1, HMGA2, SEMA3A, PTMA, PBX3, SEMA3C, YBX3, AHNAK, FNDC3B, LGALS1, PYGL,
SEPTIN2, MT2A, ERRFI1, RECQL, THSD4, ANGPTL4, RAB5A, EGR1, CDCP1, IRAK2, PODXL, SPDL1, PFN1, EPAS1, FBXL2, SPOCK1, HLA-C, CD55, GAPDH, PGK1, BASP1, ITGAV, TMEM158, TIMP1, HNRNPK,
MCL1, AKAP13, BSG, ACTG1, MTHFD1L, ACER3, KMT2A, ATP2B1, CANX, GPRC5A, TPM4, ERO1A, AFF4, JUN, PTGES3, MAPKAP1, MMP12, IGFBP4, EIF4G1, TNKS, PITPNC1, CD59, IQGAP1, ETS1, RRBP1
